# 14d LNX

Organism: Rattus norvegicus
Source: Enrichr library TG GATES 2020
Set type: genes differentially expressed in rat or human cells and tissues after a compound
Resource: https://toxico.nibiohn.go.jp/english/

Genes (671):
Ddc, Ppm1k, Shisa3, Nos1ap, Ldhb, Cpne8, Cyp2f4, Inmt, Slc13a4, Hemgn, Cd38, Plxnb1, Cd5l, Inhbb, Folr2, Lgals3bp, Zfp385a, Ptpdc1, Rffl, Nr1d2, Pla1a, Orm1, Hck, C2h4orf46, Stat3,
Np4, S100a4, Dstl1, Dmgdh, Vipr1, Ltbp1, Fermt3, Cebpd, Ptprj, Nkg7, Fgl1, Ago2, Ppp2r3a, Clec4a3, PRSS43, Ptpn18, Serpinb1a, Kng2, LOC102550824, Cdr2, Meis2, Cdc50b, Cebpz, Plau, Tmem184c,
Defa5, Ehbp1, Slfn2, Serpina3n, Myorg, Cyp17a1, Napsa, Fahd1, Pkia, Crip1, Myo7b, Zfp758, Zfat, Abcg1, Smpd3, Dcn, Aldh1a3, R3hdm2, Cd300a, Nfkbiz, Prune2, Dram1, Slc44a1, Enpp2, Cd68,
Ppp2r2b, Enc1, Lin7a, Sema4a, Ash1l, Ptgr1, Cd163, Gpr68, Tlr7, LOC102554026, Gpt2, Synpo, Mst1, Ablim3, Meis1, Gas6, Sema6d, Gulo, Ramp1, Il1rn, Coq10a, Cyb561, Nckap1l, Ppp2r2a, Abhd5,
Nav2, Ifitm3, Fzd4, Usp1, ZNF25, Sema6a, Fyb1, Il2rg, Rdh5, Zfp36l2, Cyp2u1, Plscr1, Csf1r, Ptpn2, Klf4, Acbd4, Acat1, Ggta1, Hecw2, Cd200r1l, Pm20d1, Tyrobp, Hdgf, Acadsb, Eaf2,
Tspan12, Alox15, Rnf144a, Egr1, Bank1, S100a11, Dgkd, Ninj2, Slc25a32, Papss2, Msn, Tspan13, Sez6, Lcp1, Mtmr7, Asns, Tmt1b, Alas2, Melk, Igfbp2, Paqr7, Ehbp1l1, Jam2, Grn, B4galnt1,
Dmtn, Dipk2a, Tnfrsf9, Serpinb9, Gstm3, Il6st, Sbno2, LOC100912602, Pla2g4a, Pla2g15, Pip4k2a, Scly, Alox5ap, Tnfrsf11b, C2cd2, Ratnp-3b, Ptgs1, ZNF436, Npdc1, Ifitm1, Sema3c, Ets2, Cimap1b, LOC102549942, Smtnl2,
Cxcl12, Pls3, Pm20d2, LOC501038, Slc45a3, Otc, Vwf, Bmpr2, Rtp3, Caprin2, Slc15a3, Slc2a5, IFI211, C1galt1, Ddhd1, C4bpb, Insig2, Abca3, Bkgd, Igfbp1, Actn1, Emilin1, Wfdc21, Rpia, Fabp4,
Tmcc2, P2ry10b, Ikbkb, Cblc, Lpxn, Lig3, Acsm3, Abcc8, Ccnd1, Ppp1r9b, Colec12, Cst7, Fxyd5, Slc8a1, Ltc4s, Fbxo9, Ppia, Pcdh17, Ca8, Frmd4b, Crem, Nherf1, Slc13a3, Tlr1, Idi1,
Tpr, Apbb1ip, Igf2bp3, Tmem106b, Praf2, Stom, Itgb3, Ifitm2, Stac3, Ptpro, Nrep, Rps6ka3, Abhd2, Rhd, Ptpn1, Me3, Ppan, Cars2, Ube2o, Cotl1, Itgal, Pou6f1, Cmbl, Cxxc1, Icoslg,
Psd3, Kyat1, Acat2, Eri2, Lst1, Mbnl3, Frzb, Csf3r, Pprc1, Nfam1, Akr1c8, Mideas, Fam171a1, Tmem163, Xpnpep2, Sdc3, Ccl21, Coxfa4l3, Laptm5, Gpt, C1qc, Klf6, Adra2b, Slc7a7, Rad23a,
Rac2, Tacr1, Cxcl1, Flii, Lcn2, Fgfr1, Cnpl, Unc93b1, Prkch, Jak3, Cybb, Dsc2, Zbtb45, Efemp2, Gpx2, Eprs1, Hmox1, Fgfr3, Tnfrsf1a, Phf19, Mdh1, Ly75, Gclc, Fcgr1a, Acsf2,
Vim, Fchsd2, Acer2, Casp1, Sirpa, Gucy1b2, Kcnj8, Hes6, Tead1, Per2, Rnpepl1, Cryl1, Cutal, Ces1d, Otulinl, Capg, Ly6e, LOC102550606, Chd7, Myadm, Cth, Steap4, Lox, Mcam, Osbpl11,
Mcpt10, Steap3, RT1-Db1, Pcdh18, Cdh11, Ampd2, Cant1, Hbb-b1, Il7, Lbp, Abca1, Ugcg, Nim1k, Ackr3, Tmem179, Prkci, Kctd9, Cyba, Sorl1, Ccn2, St3gal4, Adora2a, Chi3l1, Nupr1, P4ha1,
Igsf6, Clec4a1, Spin4, Slco1a4, Tifa, Il13ra2, Perp, Cyp3a23-3a1, Jchain, Slc39a14, Vopp1, Vav1, Lamc2, Dpy19l3, Stat6, Rapgef4, Hopx, Scd, Junb, Arhgdib, Sord, Ccl6, Brcc3-ps7, C5ar1, Ripk3,
Mcrip2, Ahsp, Ptprc, Rnf138, Mia3, Cbfa2t3, Prelp, L3hypdh, Tnfaip8l2, Cyp2e1, Tlr8, Exo5, Slc4a1, Mturn, Pltp, Map2k6, Slc13a5, Pex11a, Chpf, Pla2g2a, RT1-Da, Mab21l3, Serpina7, Foxa1, Upp1,
Ppp1r3b, Unc5cl, Asah1, C1qb, Pik3c2g, Arhgef37, Cic, Ablim1, Fam117b, Znrf1, Mup4l1, Tmed9, Adam15, Gjb2, Myo1b, Tfec, Cxcl9, Ezr, Ramp2, Stx2, Spon2, Acot13, 2810025M15Rikl, Slc16a6, Pdha1,
G0s2, Mgst3, Il1r2, Hsd17b2, Ptpn3, Apoa4, Rgs2, Pabpc1l2a, Psmd9, Nek6, Thbd, Atp8a1, Sarm1, Scg2, S100a9, Gls, Gls2, Dynlt3, Gngt2, Ms4a6a, Gstm2, Prkcb, Ugt2b34l1, Prr5, Igfbp7, Irak3,
6430548M08Rikl, Prmt2ip, Bmf, Arhgap30, Bbox1, Spin2b, Rsad2, Snx10, Dgkq, Nrg1, Spsb4, Tmem26, Anxa1, Coro1a, Adhfe1, Cpt2, Inhbe, Rhbdf2, Tsc22d4, Ca3, Lrg1, Stfa2l2, Ctla2a, Pdgfra, Rgs5,
Obp3, Cndp1, Prodh1, Cfd, Isyna1, Slc40a1, Npl, Fmo1, Ethe1, Arhgap9, Akr7a3, Olr59, Crym, Ppif, Tmem176a, Krt18, Dlg3, Slc25a24, Fxyd1, Plppr3, Mcub, Ctss, Myo18a, Myo1f, Tsku,
Cdc25b, Klrg1, Gprasp3, Mro, Ifnar2, Spink1, Csgalnact1, C4bpa, Fcna, Hdc, Lama3, Lurap1l, Zscan5b, Lbhd2, Cd53, Tkfc, NAIP3, Chsy1, Ctse, Cd63, Ucp2, Fgl2, Serpina11, Abcg2, Nox4,
Hsd11b2, Map3k8, Klf2, Mmd2, Timp1, Nid2, Trim14, Plec, S100a6, Fga, Rcn3, Loxl2, Duoxa1, Cygb, Sync, Klc4, Fgr, Sh3bgrl3, Hsd17b7, Fcer1g, Elovl5, Mcee, Sectm1b, Igsf10, Glipr1,
Stk4, Erg28, H6pd, Mpeg1, Col5a2, Nhsl2, S100a8, Rcbtb2, Icam2, Adgrv1, Adgrl4, Timp2, Selenbp1, LOC134484068, Sec14l2, Elapor1, Gnat1, Phlda3, C1qtnf1, Afmid, Cd300c2, Itgb2, Fcnb, Nr1i3, Tagln2,
Tnfrsf21, Lypd8l1, Sqle, Frk, Dpysl2, Slc16a13, Arhgap25, Rmdn2, Bcl3, Cyp4f6, Cd48, C1rl, Cyp2d4, Slc25a21, Gstm4, Cyp51, Cyp2t1, Iqgap1, Tm6sf1, Zeb2, Col4a1, Me1, Reep1, Vamp5, Fxyd2,
Dspp, Tspo, Zfp68, Pcolce, Apbb3, Extl1, Rasal2, Socs3, Aldh1b1, Rasa3, Gcnt4, Simc1, Mgll, Krt4, Tbc1d14, LOC102550246, Spidr, Tmem98, Clec10a, Paip1, Gjd3, Adss1, Ap1s3, Clec4f, Tnfaip2,
Arpc1b, Tspan8, Olfml2b, Lgals3, Map7d1, Prxl2b, Gmfg, Krt79, Slc25a48, Lsp1, Slc39a4, Immt, Col14a1, Cav2, Dusp1, Rras2, Slc4a4, Syk, Rcn1, Scrn1, Islr, Mcm4, Gja4, Gadd45b, Pik3c3,
Rbfa, Rgs16, C1qa, Mt2, Csf1, Slco1a6, Cyp3a9, Srgn, Fgf13, Anxa3, Lrrc28, Adgre1, Armc9, Amigo3, Lrrc8c, Il1b, Pycard, Crim1, Btg2, Slc23a2
